Set: BRD-K28366633_-666_A375_6.0_h_10.0_um
Species: Homo sapiens
Database: Harmonizome dataset LINCS L1000 CMAP Signatures of Differentially Expressed Genes for Small Molecules
Set type: small molecule perturbation
Association: gene-small molecule associations by differential expression of gene following small molecule perturbation
Measurement: gene expression by L1000 assay

Increased expression (58):
1060P11.3, AEBP1, AKAP12, ANG, ANKRD10, ATF3, C4BPA, CD44, CD55, CDKN1A, CDKN2A, DCN, DDIT3, DNAJB1, DUSP1, EIF5A, ETS1, FXYD6, GLUL, GPM6B, GPNMB, HERPUD1, HMOX1, HSPA1A, HSPA6,
HSPA8, HSPH1, IER5, IRF9, ISG20, JUN, JUNB, KLHL24, KRT14, LUM, MAN1A1, MAOB, MAT2A, MT1F, NEAT1, NFIL3, ODC1, PPP1R15A, PTN, RHOB, RIOK3, RNMT, S100A8, SERPINA3, SERPINF1,
SFRP4, SH3YL1, SOD2, SPP1, STK10, SYBU, TPD52, ZFP36L2

Decreased expression (33):
AMIGO2, ARHGDIB, ATP1B1, AURKA, BASP1, CCNA2, CCND1, CCNF, CDC25B, CDK1, CEMIP2, CHERP, CYP1B1, GTSE1, IGFBP4, KIF20A, KPNA2, LAMC1, LASP1, NFIB, NR2F2, NRP1, PLAAT3, PLK1, SHCBP1,
STUB1, SUV39H1, TACC3, THAP11, THBS1, TLR4, TOP2A, UBE2C
